# pararosaniline-893

Organism: Homo sapiens
Source: Harmonizome dataset CMAP Signatures of Differentially Expressed Genes for Small Molecules
Set type: small molecule perturbation
Association: gene-small molecule associations by differential expression of gene following small molecule perturbation
Measurement: gene expression by microarray

Increased expression (100):
FEZ1 GRB10 GTPBP2 GADD45A ANKZF1 PATJ MAFF HSPA1L VLDLR AKT3 TNFRSF10B OGT MAPK14 ATF3 HLA-G PCK2 ULK1 SOS1 DTNA NR4A2 CRELD1 MNT MOCOS ZNF767P HSPA13
PMAIP1 AREG RASGRP1 CEBPB CBX4 SLC7A11 CYP1B1 ZDHHC11 CYP1A1 KRCC1 NEAT1 PDE4DIP ZNF821 XRCC4 NFIL3 SYNE3 CHTOP ICA1 CD55 TSC22D3 NFRKB ZNF606 TK2 C5 KREMEN2
TES VEGFA HMOX1 GSAP TRIB3 LMO4 CEBPG GADD45B VARS1 CSNK2A2 DLX2 ATXN1 THBS3 FUT1 NUPR1 MAP1B CHAC1 CDC42EP1 ZNF419 AFF4 INHBE DUSP1 APOLD1 ATP2C2 SLC1A4
AMOTL2 PIM1 SIAH1 DNAJB4 DDIT4 ASNS SLC25A36 ARHGEF2 PER1 OSGIN1 ZNF573 RAB9A KLHL24 DDIT3 ETV5 ID1 HNRNPD MED13L PAQR6 HERPUD1 GPR143 PPM1E PSPH MYCL N4BP2L2

Decreased expression (99):
- ABCC6 (ATP binding cassette subfamily C member 6)
- AKAP12 (A-kinase anchoring protein 12)
- ALG12 (ALG12 alpha-1,6-mannosyltransferase)
- ALOX12P2 (arachidonate 12-lipoxygenase pseudogene 2)
- ARHGEF16 (Rho guanine nucleotide exchange factor 16)
- ARMCX1 (armadillo repeat containing X-linked 1)
- ATP7B (ATPase copper transporting beta)
- B3GNT1
- BCL11B (BCL11 transcription factor B)
- BMP4 (bone morphogenetic protein 4)
- BPGM (bisphosphoglycerate mutase)
- C1orf115 (chromosome 1 open reading frame 115)
- C6orf47 (chromosome 6 open reading frame 47)
- CBR4 (carbonyl reductase 4)
- CCNE2 (cyclin E2)
- CCNT1 (cyclin T1)
- CENPO (centromere protein O)
- CLN6 (CLN6 transmembrane ER protein)
- CYP26A1 (cytochrome P450 family 26 subfamily A member 1)
- DCP2 (decapping mRNA 2)
- DNMT3B (DNA methyltransferase 3 beta)
- DOLPP1 (dolichyldiphosphatase 1)
- EFHD2 (EF-hand domain family member D2)
- EGLN3 (egl-9 family hypoxia inducible factor 3)
- ELOVL4 (ELOVL fatty acid elongase 4)
- ERCC6L (ERCC excision repair 6 like DNA helicase)
- EVPL (envoplakin)
- EXTL2 (exostosin like glycosyltransferase 2)
- FAM3C (FAM3 metabolism regulating signaling molecule C)
- FICD (FIC domain protein adenylyltransferase)
- FKBP14 (FKBP prolyl isomerase 14)
- FOXC1 (forkhead box C1)
- GDAP1 (ganglioside induced differentiation associated protein 1)
- HIRA (histone cell cycle regulator)
- HSPA2 (heat shock protein family A (Hsp70) member 2)
- HTR1E (5-hydroxytryptamine receptor 1E)
- IFT56 (intraflagellar transport 56)
- IL17RB (interleukin 17 receptor B)
- INPP5A (inositol polyphosphate-5-phosphatase A)
- IRF2BP1 (interferon regulatory factor 2 binding protein 1)
- IRX4 (iroquois homeobox 4)
- JAK2 (Janus kinase 2)
- KLHL27 (kelch like family member 27)
- LGALS3BP (galectin 3 binding protein)
- LINC00115 (long independently transcribed non-coding RNA 115)
- LRP3 (LDL receptor related protein 3)
- LRRC20 (leucine rich repeat containing 20)
- LRRC49 (leucine rich repeat containing 49)
- MAGEH1 (MAGE family member H1)
- MANEA (mannosidase endo-alpha)
- MCOLN1 (mucolipin TRP cation channel 1)
- MGAT1 (alpha-1,3-mannosyl-glycoprotein 2-beta-N-acetylglucosaminyltransferase)
- MRPL44 (mitochondrial ribosomal protein L44)
- MSX1 (msh homeobox 1)
- NALF2 (NALCN channel auxiliary factor 2)
- NAP1L2 (nucleosome assembly protein 1 like 2)
- NES (nestin)
- NPY1R (neuropeptide Y receptor Y1)
- NRGN (neurogranin)
- NRSN2 (neurensin 2)
- OPA3 (outer mitochondrial membrane lipid metabolism regulator OPA3)
- PAQR3 (progestin and adipoQ receptor family member 3)
- PCNX4 (pecanex 4)
- PEX11A (peroxisomal biogenesis factor 11 alpha)
- PLA2G10 (phospholipase A2 group X)
- PLA2G15 (phospholipase A2 group XV)
- PMP22 (peripheral myelin protein 22)
- PODXL (podocalyxin like)
- POP1 (POP1 ribonuclease P/MRP subunit)
- PPP1R3C (protein phosphatase 1 regulatory subunit 3C)
- PRR15L (proline rich 15 like)
- PRRG1 (proline rich and Gla domain 1)
- RANBP6 (RAN binding protein 6)
- RBL1 (RB transcriptional corepressor like 1)
- RBM14 (RNA binding motif protein 14)
- RHOB (ras homolog family member B)
- RHPN1-AS1 (RHPN1 antisense RNA 1)
- RLIG1 (RNA 5'-phosphate and 3'-OH ligase 1)
- RPRM (reprimo, TP53 dependent G2 arrest mediator homolog)
- SALL2 (spalt like transcription factor 2)
- SCML2 (Scm polycomb group protein like 2)
- SCN1B (sodium voltage-gated channel beta subunit 1)
- SEC22A (SEC22 homolog A, vesicle trafficking protein)
- SLC31A2 (solute carrier family 31 member 2)
- SUOX (sulfite oxidase)
- SUV39H2 (SUV39H2 histone lysine methyltransferase)
- TGFB3 (transforming growth factor beta 3)
- TNS2 (tensin 2)
- TOE1 (target of EGR1, exonuclease)
- TOP6BL (TOP6B like initiator of meiotic double strand breaks)
- TUBA3D (tubulin alpha 3d)
- VCPKMT (valosin containing protein lysine methyltransferase)
- VWA1 (von Willebrand factor A domain containing 1)
- WFS1 (wolframin ER transmembrane glycoprotein)
- YARS2 (tyrosyl-tRNA synthetase 2)
- ZMAT3 (zinc finger matrin-type 3)
- ZNF324 (zinc finger protein 324)
- ZNF574 (zinc finger protein 574)
- ZNF668 (zinc finger protein 668)
